Nimesulide-30 mg/kg in Corn Oil-Rat-Kidney-0.25d
Rattus norvegicus, Enrichr library DrugMatrix

Set type: genes differentially expressed in rat or human cells and tissues after a compound
Resource: https://ntp.niehs.nih.gov/drugmatrix/

Up-regulated or higher (317):
Acaa1b, Acaa2, Acadl, Acsl4, Adi1, Adora3, Agxt2, Akr1b1, Akr7a3, Akt2, Alb, Amacr, Ankrd13c, Anxa1, Apoa1, Apoc1, Arf4, Arl1, Atp5f1d, Atp5mc3, Atp5pb, Atp5po, Atp6ap2, Atp6v0b, Atp6v1c1,
Avpr2, Babam2, Banf1, Baz1b, Bbs2, Bcap31, Bcas2, Bdh2, Bola1, Bri3, Btf3, Bzw1, C18h18orf32, C1h11orf98, C1qb, C1qbp, C1qc, C5h1orf210, Ca2, Calm2, Calm3, Capn15, Ccl6, Cd63, Cd74,
Cdc42, Cdc50a, Cdk1, Ces1c, Cib1, Cisd1, Clns1a, Cltrn, Comt, Cops4, Cops9, Coq3, Coq7, Cox14, Cox5a, Cox7a2l, Cox7b, Cp, Creg1, Crym, Ctnnal1, Ctsh, Ctss, Cxxc5, Cyp2c6,
Cyp4a8, Dao, Dapk1, Dcn, Dcxr, Decr1, Dhrs11, Dnaja2, Dohh, Dpm2, Dpp7, Dpys, Dram2, Dsp, Echs1, Eef1b2, Eif2b4, Eif3g, Emc2, Epcam, Ephx1, Erlin1, Erp29, Fam107b, Fam98a,
Farsb, Fbl, Fcf1, Fcgrt, Fmc1, Fn3k, Folr1, Fth1, Fxyd2, G0s2, Gadd45gip1, Galnt11, Gclm, Gda, Gldc, Glmp, Glyatl2, Gnmt, Golga7, Gprc5c, Grpel1, Gsta2, Gstm1, Gsta3, Gstp1, H1f0,
Hmga2, Hoga1, Hp, Hprt1, Hrg, Hspe1, Ibsp, Id3, Idh3g, Immt, Itpa, Ivns1abp, Jade1, Kdelr1, Kgd4, Kifc1, Klc4, Kmt2b, Kmt5a, Krt7, Lage3, Lamp1, Lamtor1, Laptm4b, Ldha,
Ldhal1, LOC685548, Lsm5, Maf, Manba, Mcm3ap, Mdh2, Med1, Mgat3, Mmp2, Mpnd, Mpst, Mrpl15, Mrpl28, Mrps7, Msl2, Mtarc2, Mterf4, Myh9, Nat8f3, Ndufa5, Ndufb10, Ndufb11, Ndufb5, Nedd8,
Nipsnap1, Nlgn2, Nlrp6, Npm1, Nptxr, Nsa2, Nubp1, Nudt16l1, Nupr1, Ovca2, Pbld1, Pcolce, Pdzk1ip1, Pfdn1, Pfdn5, Pgam1, Phb2, Plpbp, Plpp2, Pnrc2, Pole4, Polr2g, Pop5, Ppa1, Ppp1ca,
Ppp1cc, Ppp1r1b, Ppp2r1b, Prdx1, Prdx2, Prodh2, Psma4, Psma6, Psmc1, Psmd3, Psmd6, Psme1, Psme2, Psmg1, Pttg1ip, Pyroxd2, Rab11a, Rab5if, Rack1, Rarres2, Rbis, Rbp1, RGD1561181, RGD1563521, RGD1564906,
RGD1565157, Rheb, Rhoc, Rnf128, Rnf181, Rnf5, Rpl23, Rpl39, Rpl6, Rps10, Rps17, Rps19, Rps20, Rps3a, RT1-Da, Rtl8a, S100a16, S100a4, S100a9, Sar1b, Sccpdh, Scn1b, Scn4a, Scnm1, Sctr,
Sdf2l1, Sec11a, Sec22b, Selenof, Selenop, Selenow, Serpina3c, Sft2d1, Slc12a2, Slc22a12, Slc25a3, Slc31a2, Slc37a4, Slc3a2, Slc7a12, Smad5, Smagp, Snrpel1, Sod1, Spns1, Spp1, Ssna1, St3gal6, Stt3b, Sub1,
Tacr1, Tarbp2, Tbca, Thada, Thap4, Timm23, Timm8a1, Tle5, Tmed7, Tmem256, Tmem50a, Tmlhe, Tnc, Tns1, Trappc13, Trappc6a, Trir, Tspan12, Tspan8, Tuba1b, Txn1, Txndc12, Tyrobp, Ube2e2, Ubxn6,
Unc50, Upb1, Use1, Utp3, Vapb, Vps29, Washc3, Wbp2, Wfdc2, Wls, Xylb, Yipf1, Ypel3, Zfc3h1, Zfhx4, Zfp746

Down-regulated or lower (283):
Aadat Abhd14a Abhd8 Abi1 Acadm Acat1 Acly Acss2 Acy1 Acyp1 Adss2 Auh Ahcy Aifm1 Akr1a1 Aldh6a1 Amfr Anapc2 Anp32e Anpep Apoo Arl6ip5 As3mt Asic3 Atp1b1
Atp5f1a Atp5f1c Atp5mc1 Atp5mc2 Atp5mf Baat Bckdhb Bex3 Bnip3l Brk1 C10h5orf15 Calb1 Calml4 Cbs Ccn2 Cdk11bl1 Ceacam9 Chd1l Chpt1 Cldnd1 Clta Cltc Cnn3 Coa5 Cops2
Cpeb4 Crat Crb3 Cryab Cryz Cstb Ctsl Cxcl12 Cxcl16 Cycs Cyp2e1 Dek Dio1 Dpp4 Dstn Dusp7 Ece1 Echdc2 Eci3 Efr3a Egf Ehd1 Eif2s1 Eif4e2 Eif5
Esd Etfb Ethe1 Etnk1 Ewsr1 Ezr Fahd2a Fam111a Fam120a Fbp1 Fbxo22 Fbxw5 Fmo3 Fyttd1 G3bp2 Gabarap Gal Galm Gatm Gclc Ggh Ghdc Gk Glb1 Glyr1
Gpx3 Grhpr Gspt1 Gucy1b2 Haao Hacl1 Hao2 Hdip1 Hif1a Hmgb1 Hnrnpk Hsd11b2 Hsd17b10 Hspa5 Hspa8 Iah1 Id2 Ifrd1 Igfbp5 Ino80c Ipmk Irak1 Irf2bpl Isg20l1 Itgb1
Itm2c Jagn1 Jun Kank1 Katnbl1 Khk Kiaa1191 Lamp2 Ldhb Ldhd Lgals8 LOC302085 LOC690109 Lrp2 Lrpap1 Lypla1 Lyplal1 Mag Mgat4b Mgp Mgst1 Mif Mmp9 Mpc1 Mpp1
Mrps5 Msrb1 Mtss1 Mxd4 Nap1l1 Nap1l4 Ndfip1 Ndufa3 Ndufs2 Ndufv2 Ninj1 Nit1 Nme2 Nomo1 Nrep Nsun2 Nt5e Nudt4 Os9 P4hb Pacc1 Pah Palm2akap2 Park7 Pcbp1
Pcca Pccb Pck1 Perp Pex13 Pgap6 Plau Plekha1 Plekhb2 Pmpca Pon2 Ppcs Ppfibp1 Ppp2cb Prph Prr13 Psat1 Psma1 Psma2 Psmb4 Psmb7 Psmd13 Psmd2 PTHR1 Ptpn11
Pts Puf60 Pxmp2 Pxmp4 Qki Rab17 Rab29 Rap1gap Rbbp7 Rbm8a Ren Rexo2 Rfk Rida Rpl12 Rpl29 Rps15 Rps5 Rps8 Rtcb Sdhb Sdhd Septin2 Septin4 Serp1
Serpini2 Shmt2 Slc16a1 Slc19a1 Slc22a18 Slc22a2 Slc25a10 Slc25a25 Slc25a30 Slc25a4 Slc38a2 Slco1a8 Smtnl2 Snx5 Snx6 Son Sorbs1 Spag9 Sparc Sptbn1 Stmn1 Sult1c2a Sumo3 Supt16h Sypl1
Tatdn2 Tff3 Tgm2 Tgoln2 Thnsl2 Tln2 Tm9sf2 Tmem150a Tmem167b Tmem223 Tmem252 Tollip Tomm20 Tpcn1 Trim28 Tsc22d1 UGT1A6 Umod Uqcrh Uso1 Vamp4 Vdac2 Vdac3 Vps51 Vrk3
Wdr13 Wdr83os Wsb2 Ybx1 Ybx3 Ywhae Zc3h15-ps3 Zfx
